Gene set: Markers Of Dorsal Lateral Geniculate Nucleus In Dorsal Thalamus PMID22996553
Species: Mus musculus
Database: Enrichr library HDSigDB Mouse 2021
Study: PMID:22996553
Set type: gene signatures collected for Huntington's disease research
Resource: https://www.hdinhd.org/

Genes (39):
Ank1, Ankrd34b, Bicdl2, Cabp1, Card9, Ccdc88b, Cd6, Cdca7, Celsr1, Cfap157, Clec4g, Efhd2, Eif4e1b, Eppk1, Fbln7, Fbxo40, Fut1, Gadl1, Liph, Lzts1, Madcam1, Mkx, Palm3, Phlda2, Pla2g3,
Prmt8, Rhov, Rsph4a, Sag, Scn4b, Siah3, Skap1, Slc12a8, Sohlh1, Stac2, Tdrd1, Trim58, Tshz2, Wnt16
